Organism: Mus musculus
Source: Enrichr library HDSigDB Mouse 2021
Set type: gene signatures collected for Huntington's disease research
Resource: https://www.hdinhd.org/

Genes (97):
- Ier5l (immediate early response 5-like)
- Calca (calcitonin/calcitonin-related polypeptide, alpha)
- Ier2 (immediate early response 2)
- Hspe1-rs1 (heat shock protein 1 (chaperonin 10), related sequence 1)
- Ubb (ubiquitin B)
- Csrnp1 (cysteine-serine-rich nuclear protein 1)
- Pnp (purine-nucleoside phosphorylase)
- Il4i1 (interleukin 4 induced 1)
- Hspa1b (heat shock protein family A (Hsp70) member 1B)
- H2ac19 (H2A clustered histone 19)
- Fosb (Fos B proto-oncogene, AP-1 transcription factor subunit)
- Serpinh1 (serine (or cysteine) peptidase inhibitor, clade H, member 1)
- Ddit3 (DNA-damage inducible transcript 3)
- Sat1 (spermidine/spermine N1-acetyl transferase 1)
- Serpine1 (serine (or cysteine) peptidase inhibitor, clade E, member 1)
- Mxd1 (MAX dimerization protein 1)
- Gla (galactosidase, alpha)
- H3c13 (H3 clustered histone 13)
- Rgs16 (regulator of G-protein signaling 16)
- Il1b (interleukin 1 beta)
- Tent5c (terminal nucleotidyltransferase 5C)
- Plaur (plasminogen activator, urokinase receptor)
- Adamts9 (ADAM metallopeptidase with thrombospondin type 1 motif 9)
- Nfil3 (nuclear factor, interleukin 3, regulated)
- C5ar2 (complement component 5a receptor 2)
- Tnfrsf1b (tumor necrosis factor receptor superfamily, member 1b)
- Sertad1 (SERTA domain containing 1)
- Ppp1r15a (protein phosphatase 1, regulatory subunit 15A)
- Atf3 (activating transcription factor 3)
- Bag3 (BCL2-associated athanogene 3)
- Slc16a3 (solute carrier family 16 (monocarboxylic acid transporters), member 3)
- Ankrd29 (ankyrin repeat domain 29)
- Plin2 (perilipin 2)
- Ankrd37 (ankyrin repeat domain 37)
- Manf (mesencephalic astrocyte-derived neurotrophic factor)
- Polr3g (polymerase (RNA) III (DNA directed) polypeptide G)
- Gadd45g (growth arrest and DNA-damage-inducible 45 gamma)
- H2bc21 (H2B clustered histone 21)
- Lmln (leishmanolysin-like (metallopeptidase M8 family))
- Nos3 (nitric oxide synthase 3, endothelial cell)
- Eif4a3l1 (eukaryotic translation initiation factor 4A3 like 1)
- H2bc12 (H2B clustered histone 12)
- Rgs2 (regulator of G-protein signaling 2)
- Thbs1 (thrombospondin 1)
- Tcirg1 (T cell, immune regulator 1, ATPase, H+ transporting, lysosomal V0 protein A3)
- Cebpb (CCAAT/enhancer binding protein beta)
- Ndufaf8 (NADH:ubiquinone oxidoreductase complex assembly factor 8)
- Abra (actin-binding Rho activating protein)
- Jun (Jun proto-oncogene, AP-1 transcription factor subunit)
- Myo1g (myosin IG)
- Gprc5a (G protein-coupled receptor, family C, group 5, member A)
- Pecam1 (platelet/endothelial cell adhesion molecule 1)
- H2bc15 (H2B clustered histone 15)
- Ldlr (low density lipoprotein receptor)
- Egr2 (early growth response 2)
- Rnf122 (ring finger protein 122)
- Zc3h12a (zinc finger CCCH type containing 12A)
- Junb (jun B proto-oncogene, AP-1 transcription factor subunit)
- Pitx1 (paired-like homeodomain transcription factor 1)
- Npas4 (neuronal PAS domain protein 4)
- Egr4 (early growth response 4)
- Ier5 (immediate early response 5)
- Lmna (lamin A)
- Dyrk3 (dual-specificity tyrosine phosphorylation regulated kinase 3)
- Nr4a2 (nuclear receptor subfamily 4, group A, member 2)
- Nfkbid (nuclear factor of kappa light polypeptide gene enhancer in B cells inhibitor, delta)
- Arc (activity regulated cytoskeletal-associated protein)
- Polr1h (RNA polymerase I subunit H)
- Depp1 (DEPP1 autophagy regulator)
- Trib1 (tribbles pseudokinase 1)
- Ier3 (immediate early response 3)
- Ubc (ubiquitin C)
- Gadd45b (growth arrest and DNA-damage-inducible 45 beta)
- Maff (Maf bZIP transcription factor F)
- Hspb1 (heat shock protein family B (small) member 1)
- H2bc6 (H2B clustered histone 6)
- H2bc14 (H2B clustered histone 14)
- Srgn (serglycin)
- Arid5a (AT-rich interaction domain 5A)
- Lypla1 (lysophospholipase 1)
- Olr1 (oxidized low density lipoprotein (lectin-like) receptor 1)
- Fpr1 (formyl peptide receptor 1)
- Ccl4 (C-C motif chemokine ligand 4)
- Myl6 (myosin, light polypeptide 6, alkali, smooth muscle and non-muscle)
- Ccl3 (C-C motif chemokine ligand 3)
- Stx11 (syntaxin 11)
- Tnfsf9 (tumor necrosis factor (ligand) superfamily, member 9)
- Cxcl10 (C-X-C motif chemokine ligand 10)
- Kifc5b (kinesin family member C5B)
- Hspa1a (heat shock protein family A (Hsp70) member 1A)
- Tnfrsf12a (tumor necrosis factor receptor superfamily, member 12a)
- Ifi30 (interferon gamma inducible protein 30)
- Il1rn (interleukin 1 receptor antagonist)
- C5ar1 (complement component 5a receptor 1)
- Dusp2 (dual specificity phosphatase 2)
- Nxt1 (NTF2-related export protein 1)
- Nr4a1 (nuclear receptor subfamily 4, group A, member 1)

Gene list: Genes Changed In Human Asymptomatic HD BA9 Vs Control GSE129473
Study: GSE129473
